Gene list: Estrogen Co-Regulator Protein Glutamic GSE72136 1
Species: Mus musculus
Database: Enrichr library RNAseq Automatic GEO Signatures Mouse
Study: GSE72136
Set type: genes differentially expressed between conditions of a GEO RNA-seq study

Up-regulated or higher (250):
Adgrf5, Septin4, Gm4294, Zfp438, Adamtsl4, Gm973, Gjb6, Sorbs3, Enpp2, Lamc3, Lrrc1, Entrep1, Ecm2, Crb2, Slco1a4, Itpkb, Rassf4, Acot11, Ednra, Als2cl, Fgfr2, Tfcp2l1, Notch2, Cpm, Arhgef10,
Cd82, Myo10, Itih5, Lag3, Rassf2, Ppp4r1l-ps, Sgk3, Itgb4, Klhdc7a, Ccdc170, Csf1r, Carhsp1, Plaat3, Id4, Mafb, Ctss, Plekhg3, Gja1, Psd2, Tprn, Ascl1, Sp9, Rgma, Enpp6, Itih2,
Galnt6, Arsg, Gjc3, Gprc5b, Pm20d1, Slc6a11, Nynrin, Gabrg1, Itih3, Mal, Hmgcs2, Hepacam, Pygb, Aldh6a1, Pllp, Prex2, Gldc, Ctso, Sult1a1, Abca1, Trim59, Sox1, Olfml1, Arhgef37, St6gal2,
Plekhb1, Slc39a12, Lamb2, Apoe, Abca9, Pld4, Tmem47, Wnt5a, Appl2, D7Ertd443e, Mbp, Sspo, Aspa, Rapgef3, Man2b1, Tppp3, Lama2, Cxcl5, Antxr1, Itgam, Unc93b1, Pnpla7, Mro, Ahcy, Mlc1,
Nat8f4, Ca14, Sema4g, Txnip, Apcdd1, Nqo1, Ceacam1, Pls1, Abat, Plpp3, 2310022B05Rik, Rfx4, Paqr6, Gli1, Hs3st3a1, Rftn2, Prox1, Peli2, Plcd4, Tmc7, Rida, Itgad, Etnppl, Aldh7a1, Ctse,
Csrp1, Col11a2, Cnp, Ntn4, Nxn, Cxcr4, GM11518, Sspn, Epb41l2, Scd3, Phldb1, Lfng, Prodh, Selenop, Cyp2j9, Lgi3, Ccdc141, Fgf1, Srd5a1, Alas2, Slc7a2, Fmo2, Lypd6b, Agmo, Pltp,
Pla2g7, Entpd2, Plp1, Usp29, Hapln1, Hapln2, Col9a3, Gm9892, Tspan2, Fbxw15, Pik3ip1, Ppfibp2, Thbs2, Tmem98, Padi2, Tspan18, Selenbp1, Nkx6-2, Slc4a4, Mobp, Cacna2d2, C130074G19Rik, Abca8a, Lrrc75b, Plac9,
Celsr1, Pard3b, Acsf2, Ptgds, Kcnj10, Nde1, Odad2, Prelp, Slc2a4, Igsf1, Tcf24, Slc25a18, Chn2, Igdcc4, Srebf1, Cc2d2a, Ogn, Bmpr1b, Sall1, Mog, Shtn1, Sparcl1, Cd33, Myh14, Agtrap,
Cdhr3, Dnah11, Hhatl, Cpt1a, Cyp2d22, Plin4, Ldhd, Apod, Pcsk6, Ccdc8, Usp54, Clmb, Phyhd1, Egfr, Tns3, Sfrp5, Agt, Mr1, S1pr5, Axl, Npc1, Anpep, Daam2, Fcgrt, Nphp3,
Rgs22, Ighm, Cobll1, Garem2, Pcolce2, Stxbp3, Ttyh2, Slco2b1, Id3, Rnf144b, Trp53bp2, Drc7, Pyroxd2, Hydin, C4b, Gucy2e, Ddc, Vsir, Retsat, Ocln, Pwwp4d, Lypd6, Tns2, Erbb3, Bmf

Down-regulated or lower (250):
Ifi209, Ears2, Bdkrb2, Mettl3, Samd15, Chrd, H1f2, Dyrk3, H2bc4, Dbpht2, Lman2l, Banp, Arc, Ndst3, Nup93, Gm13461, Ociad2, Tmem200a, Ppm1j, Rpl35, Fbxo6, Slfn2, Adm, Cbr3, Ccl2,
Fcrl2, Msmo1, Ccl7, Ahsa1, Dnajc2, H2-T7, Smim3, Ubc, Sertad4b, Klf10, Procr, Eif6, Ccl5, Rps2-ps10, Efhd2, Vegfa, Lefty1, Mx2, Lif, Ift52, Hsp90aa1, Junb, Eif3c, Gm8121, Stpg1,
Dnajb5, Nrn1, Psph, Wwtr1, Tamalin, Slc30a3, Semp2l1, Cyb5r1, Mars1, Fbxw4, Ctla2a, Hbegf, R3hdm1, Rasl10a, Plk2, Ifi44, Trappc6a, Mtrnr2l7, Glt8d2, Arhgef2, Man1a, Ankrd13b, Aldh18a1, Ccl28, Gpr84,
Irf7, Stac, Kash5, Aars1, Gm34583, Ttr, AI607873, Ubtd1, Doc2b, Fbll1, Dnaja4, Pdlim7, Loxl1, Yars1, Ifi205, Chordc1, Uchl1, Phf20-ps, Rgs2, Gm5575, Taf7l, Phospho1, Ccl4, Fhl2, Ier5,
Asns, Srf, Plb1, P4ha1, Aff1, Rad51ap2, St8sia5, Stip1, Scarb1, Chac1, Ifi44l, Ca7, Mapk11, Phf11b, Uck2, Fam43b, Stk40, Ndst4, Pagr1a, Tbc1d1, Klk8, Cebpb, Phlda1, Cars1, Cyp51,
Ifi211, Tesc, Angpt2, Top2a, Gm9762, Dynlt1a, Gm13292, Fxyd2, Erdr1x, Grem1, Mcm6, Anxa11, Mx1, Pcdhb6, Actg2, Rem2, Tdg, Tlnrd1, Galnt9, Il1rn, Pou3f1, Oasl1, Taf15, Gm12420, Mthfd2,
Ifi204, Cxcl10, Dnajb6-ps, Mecr, Psmd14, Isg15, Ostn, Gm10110, Tgfb1i1, Mmp12, Inhba, Acod1, Rgs13, Gm6206, Cotl1, Rgs4, Zdhhc2, Stbd1, Mal2, Hspd1, Nptx2, Ch25h, Cass4, Ccl12, Ly6g6e,
Lmo1, Slc16a3, Fgf21, Iigp1, Hspe1, Gm10167, Cdh22, Rcan1, Rsad2, Pmepa1, Grp, Snhg16, Bbln, Abracl, Acvr1c, Ifit3, Homer1, Igfbp6, Dok5, Tm9sf5, Ankrd33b, Arfgap3, Shmt2, Ahcyl, Ptpn1,
Hsph1, Slamf9, Rspo3, Pelp1, Adra2c, Spink8, Insm2, Pclaf, Dbh, Gdf1, Gm15459, Dusp6, Pex6, Angptl6, Numbl, Hectd2, Serinc2, Kcnh3, Cck, Baiap2, Tmem158, Gpr45, Rnf166, Klk7, Rara,
Sqle, Lars1, Prkab2, Arpc5, Slc7a3, Fdps, Plk5, Rep15, GM21967, Prr7, Phox2a, Brms1, P2rx3, Dok3, Wnt2, Fibcd1, Gm8494, Rprml, Arid5a, Pcna-ps2, Gucy2g, Fdft1, Jsrp1, Adam8, Klhl33
